Gene set: TGFB1I1 KD human GSE46448 sample 1210
Species: Homo sapiens
Database: Enrichr library Gene Perturbations from GEO
Study: GSE46448
Set type: genes differentially expressed after knockdown, knockout, mutation or overexpression of the named gene
Resource: http://www.ncbi.nlm.nih.gov/geo/

Up-regulated or higher (301):
DISP2, ERMP1, SLC46A3, NUPR1, IGDCC4, ZNF219, TFF2, VHRT, IL32, ITGA2, DDIT4, PCSK1N, CALCOCO1, SIGLEC14, C12orf76, INHBE, WNT3A, F2RL2, DMAC1, ARHGEF3, POC1B, GABRA5, DYNC1I1, TENM4, CROT,
FGD5, SLC6A6, KCTD18, GBP2, WARS1, ADGRA2, SSH1, TXNDC15, PROS1, TNFSF4, ID3, ANKRA2, CLCN5, ADCY9, WNT10A, FAM234B, INKA1, CDH10, TIGD7, VAMP4, LRCH2, HTRA1, ABLIM3, ITGBL1, TRIM22,
SEC24D, PHLDA3, SGSH, HERC3, RAB29, H4C5, SH3GL2, TNFRSF11B, HECW2, NAP1L5, PIK3IP1, RSPO3, A2M, FTH1, GDF15, NPAS2, TYRO3, NKD1, EIF3C, UBR3, DRAM2, ARMCX1, NPL, STING1, MT1G,
BEX2, CASC15, AMT, PSTPIP2, FAS, IRAK2, ENG, TOR4A, C11orf71, TM6SF1, GABBR2, HOXD1, SNN, CPXM1, TAP1, MKX, MAP3K8, GPCPD1, SFRP1, FAM110B, MT1X, APOD, DMRTA1, SLC47A1, AVPI1,
BLOC1S4, MTARC2, COQ8A, ALDH2, RIN3, ENDOD1, PHACTR3, MRS2, GCNA, RRAGD, SNHG5, GPR3, ACTA2, LIN7A, PLD1, ARID3A, BGN, GNG11, COL13A1, VASH2, MLKL, JAG1, LAMA1, MAPK9, CABLES2,
ADRA1B, ZFYVE26, CDHR1, BBOF1, NPTXR, RNA28S5, SLC9A1, PRRT1, SAT2, DRAM1, ANXA4, ESM1, OLAH, TSKU, TNFRSF14, KRTAP13-2, EFNB1, SC5D, PLCB2, DRAXIN, RGS2, SEL1L3, GARIN5A, FLJ41455, SAA1,
PPM1D, SNX25, EXD2, LMO2, UST, MPPED2, BCL2L1, TRPC1, LCP1, CPNE8, EDA2R, KRT81, HTN3, MARCHF4, ZDHHC15, EBI3, ACTG2, SUGCT, THBS4, SNAP91, FAM218A, SESN1, HLA-B, MANCR, IGF2BP3,
BMP2, PPARGC1A, GCAT, PLEKHB2, DUSP5, KCNIP3, CYGB, KCNMB1, HMOX1, TRIM51, ABHD5, KCNA5, CPD, GNG4, TPP1, IGFBP7, SPOCD1, CIBAR1, DCLK1, PTGFRN, TSPAN10, MGP, FTH1P3, ETS2, NIPA1,
ABTB1, NECTIN4, GRAMD2B, LINC02875, LYN, MIMS2, LACTB2, ELOVL4, CEP41, COLEC12, CDC42EP5, PAPLN, SLC6A15, ITGA5, SLC38A6, KDM5B, ALDOC, CTHRC1, LIPA, PI3, EVA1C, VEGFC, BEX5, MED28, TM4SF18,
TMEM268, SLC30A2, NKIRAS1, DTX3, SCG5, LOC100507316, BCL2L2, ZMAT3, CCDC126, SLC16A9, WDR26, CBX7, CST7, NR4A2, LPXN, LY96, PLCL2, TCIM, BTG2, DNAJC12, MSX2, NFYC-AS1, ACKR1, PODXL2, ANTXR2,
HOXA5, SNX12, RENBP, ARK2C, PLA2G4C, SCRG1, SPATA2, MMP10, ADAMTS9, PGAP4, BIRC3, CHGB, MR1, PDGFC, RGL1, HTN1, MAPRE3, CMBL, NLK, GMFG, H2BC21, TNFAIP3, ATOSA, LOC101926963, INSYN1,
EDN1, FOXF2, GHR, FLVCR1, MMP3, NRP1, CDKN1A, MMP9, ABCG4, OAF, UBE3B, NPTX2, FAM43B, SLC30A3, LOC283070, CDH13, FRMD4A, SPOCK1, VIP, CDO1, TAOK1, OLFM1, TMEM171, HOXA11-AS, MAST4,
UNC5B

Down-regulated or lower (299):
ABHD3, ADAMTS6, AGPAT4, AKR1C3, ALKBH8, AMOT, ANAPC13, ANAPC7, ANKRD13A, ANKRD46, AP5M1, APMAP, ARHGAP28, ARHGAP33, ASPM, ATAD2, ATP6V0A2, ATPAF1, AZIN1, BAIAP2L1, BHLHE41, BNC2, BRCA1, BROX, BTD,
C18orf54, C1QTNF3, C20orf181, CA2, CABP7, CACUL1, CALU, CANT1, CASD1, CCDC152, CCDC24, CCDC62, CCDC88A, CCL7, CCP110, CDC20, CDC25C, CDC6, CDC7, CDCA3, CDH12, CDKN3, CEMIP2, CENPA, CENPH,
CENPK, CENPM, CENPN, CENPU, CHSY1, CHSY3, CLDN1, CMPK1, CMTM6, CNTNAP2, CNTROB, COBL, COL3A1, COL8A1, COLGALT1, COMMD8, COMTD1, COQ10B, CORO1C, COX7A2, CPT2, CRABP2, CTSV, CUEDC1, CXCL14,
CYB5R4, DAAM2, DARS2, DDAH2, DDX39A, DHRS2, DIMT1, DNAL1, DNM1, DPY19L2, DTL, DUT, E2F2, ECT2, EIF2S2, EIF4H, ELF3, ELFN2, EMG1, ENO3, EPHB3, ERVMER34-1, EXOC5, FAR1, FERMT2,
FKBP3, FZD3, GABRR1, GAS2L3, GOLM2, H2AX, H4C3, HAPLN1, HAT1, HBEGF, HES6, HJURP, HNRNPA1, HS2ST1, HSP90AB1, HTR2A, HYLS1, IER3, IGFL1, IMPA2, IQCK, ITGB3BP, ITPR3, JAM2, KANK4,
KAZALD1, KCNJ5-AS1, KIAA1210, KIF15, KIF20A, KIF22, KIF24, KLHL8, KNSTRN, KPNA5, KRT75, KYAT3, LEMD1, LEPROTL1, LIF, LIN28B, LMCD1, LOC727924, LOC81691, LPAR5, LPCAT3, LPL, LSM14A, LSM6, LZTFL1,
MAGEA12, MAN1A2, MAPK1IP1L, MATN3, MFNG, MFSD6, MIAT, MIR1228, MOB3B, MRPL17, MSMO1, MTX3, MXD3, MYL4, NAALAD2, NCAM2, NDFIP2, NECAP2, NELL2, NES, NINJ2, NLGN1, NPLOC4, NREP, NUDT1,
OPA1, OR4N2, OTUD6B, OXCT1, P3H2, PAFAH1B1, PAFAH1B3, PARVG, PBK, PDE6D, PDGFRA, PDLIM7, PGBD1, PIM1, PIMREG, PLCE1, PLK4, PLPP6, PM20D2, PMP22, POLD1, POLQ, PPAT, PPP1CB, PRICKLE1,
PRR16, PTBP2, PTTG1, PTTG3P, R3HDML, RAB17, RAB26, RAB8B, RAP2A, REEP3, RFWD3, RMI2, RNASE4, RND2, RNF103, RNF182, RNF4, RRM1, RRM2, RUMY4, S1PR3, SAPCD2, SCX, SDC2, SEH1L,
SELENOI, SERBP1, SERTAD4, SESN3, SFN, SHISA2, SHLD2, SHOC1, SKP2, SLC25A10, SLC2A4RG, SLC37A4, SLC38A9, SLC44A3, SLC6A16, SLFN12, SLN, SLX1A, SMIM13, SNORA73B, SNORD16, SNORD17, SNORD96A, SOCS3, SPAG5,
SRR, SRSF7, ST13, SUCLA2, SYNDIG1, SYNJ2BP, SYNPO2L, TACC3, TAF1D, TASOR, TASP1, TCF4, TGFB1I1, TGFB2, TICAM2, TIFA, TK1, TLCD4, TMEM14A, TMEM37, TMEM43, TMSB15A, TMTC3, TNNC1, TNNT1,
TRA2A, TRIL, TSEN2, TUBA4A, TUSC3, TXNDC12, TXNL4A, UBA2, UBA6, UBE2C, USP37, VAMP3, VBP1, VLDLR-AS1, VPS36, VTA1, VWA5B2, VWF, YBX2, YRDC, ZNF558, ZNF721, ZWINT, ZXDB
